# LJP006 LNCAP 3H-PI-103-0.37

Organism: Homo sapiens
Source: Enrichr library LINCS L1000 Chem Pert
Set type: genes differentially expressed after treatment with a drug or compound
Resource: https://clue.io/

Up-regulated or higher (27):
CPS1 CSGALNACT1 E2F2 ERAP2 GAD1 GRAMD1C KDM3A KRT15 MAGEA3 MFAP3L MT1E MT1G MT1H MT1X NDRG1 NEB RAB31 RGS5 SAT1 SCG5 SERPINE2 SFN TRIM2 VAT1 VEGFA
VSNL1 ZMYND8

Down-regulated or lower (37):
CAPN1, CDC25A, CLIC5, DDIT4, DICER1, EDN1, EMP1, FABP5, GNAS, GPRC5A, HACD1, HIPK1, IRF7, KCTD12, KLK10, KLK11, LHFPL6, MSLN, MUC16, MUC5B, NEDD9, NID1, NPTX2, NRIP1, NRN1,
PEG10, PPP2R5E, PTGER4, RNH1, RRS1, SCNN1A, SH3BP4, SLC16A7, SOX11, SRSF6, SST, TAGLN
